Organism: Homo sapiens
Source: Harmonizome dataset CMAP Signatures of Differentially Expressed Genes for Small Molecules
Set type: small molecule perturbation
Association: gene-small molecule associations by differential expression of gene following small molecule perturbation
Measurement: gene expression by microarray

Increased expression (100):
- ACRV1 (acrosomal vesicle protein 1)
- ALDOB (aldolase, fructose-bisphosphate B)
- ANGPTL4 (angiopoietin like 4)
- ASAP3 (ArfGAP with SH3 domain, ankyrin repeat and PH domain 3)
- ATP1A3 (ATPase Na+/K+ transporting subunit alpha 3)
- C1orf54 (chromosome 1 open reading frame 54)
- C8A (complement C8 alpha chain)
- CACNA1A (calcium voltage-gated channel subunit alpha1 A)
- CAPN10 (calpain 10)
- CASS4 (Cas scaffold protein family member 4)
- CCT6B (chaperonin containing TCP1 subunit 6B)
- CHST11 (carbohydrate sulfotransferase 11)
- COL11A2 (collagen type XI alpha 2 chain)
- CROCC (ciliary rootlet coiled-coil, rootletin)
- CSF1R (colony stimulating factor 1 receptor)
- DDO (D-aspartate oxidase)
- DTNA (dystrobrevin alpha)
- DYM (dymeclin)
- EFNB3 (ephrin B3)
- EIF3F (eukaryotic translation initiation factor 3 subunit F)
- EWSR1 (EWS RNA binding protein 1)
- EYA3 (EYA transcriptional coactivator and phosphatase 3)
- FABP4 (fatty acid binding protein 4)
- FBXW10B (F-box and WD repeat domain containing 10B)
- FLT4 (fms related receptor tyrosine kinase 4)
- FNDC3A (fibronectin type III domain containing 3A)
- GGA2 (golgi associated, gamma adaptin ear containing, ARF binding protein 2)
- GNS (glucosamine (N-acetyl)-6-sulfatase)
- GPRASP1 (G protein-coupled receptor associated sorting protein 1)
- GUCY1B2 (guanylate cyclase 1 soluble subunit beta 2 (pseudogene))
- H1-6 (H1.6 linker histone, cluster member)
- HAPLN1 (hyaluronan and proteoglycan link protein 1)
- HNRNPU (heterogeneous nuclear ribonucleoprotein U)
- IDS (iduronate 2-sulfatase)
- KCNAB1 (potassium voltage-gated channel subfamily A regulatory beta subunit 1)
- KCNF1 (potassium voltage-gated channel modifier subfamily F member 1)
- KHK (ketohexokinase)
- LAMA4 (laminin subunit alpha 4)
- LRP6 (LDL receptor related protein 6)
- MAPK7 (mitogen-activated protein kinase 7)
- MASP1 (MBL associated serine protease 1)
- MLANA (melan-A)
- MMP10 (matrix metallopeptidase 10)
- MRM1 (mitochondrial rRNA methyltransferase 1)
- MSC (musculin)
- MTRF1L (mitochondrial translation release factor 1 like)
- MUC6 (mucin 6, oligomeric mucus/gel-forming (gene/pseudogene))
- NEUROD4 (neuronal differentiation 4)
- NRF1 (nuclear respiratory factor 1)
- PCDHGA10 (protocadherin gamma subfamily A, 10)
- PDE4DIP (phosphodiesterase 4D interacting protein)
- PDZK1 (PDZ domain containing 1)
- PHLDA3 (pleckstrin homology like domain family A member 3)
- PKP3 (plakophilin 3)
- PLIN2 (perilipin 2)
- POU3F1 (POU class 3 homeobox 1)
- PPFIA3 (PPFI scaffold protein A3)
- PPP1R7 (protein phosphatase 1 regulatory subunit 7)
- PRKG2 (protein kinase cGMP-dependent 2)
- PRLR (prolactin receptor)
- PTPN1 (protein tyrosine phosphatase non-receptor type 1)
- QPCTL (glutaminyl-peptide cyclotransferase like)
- RAB28 (RAB28, member RAS oncogene family)
- RAD51B (RAD51 paralog B)
- RALGDS (ral guanine nucleotide dissociation stimulator)
- RAPGEF5 (Rap guanine nucleotide exchange factor 5)
- RCN3 (reticulocalbin 3)
- REEP1 (receptor accessory protein 1)
- REM1 (RRAD and GEM like GTPase 1)
- RGS12 (regulator of G protein signaling 12)
- RNGTT (RNA guanylyltransferase and 5'-phosphatase)
- ROM1 (retinal outer segment membrane protein 1)
- RPL35A (ribosomal protein L35a)
- RTN2 (reticulon 2)
- RUNDC3B (RUN domain containing 3B)
- SCAPER (S-phase cyclin A associated protein in the ER)
- SCN10A (sodium voltage-gated channel alpha subunit 10)
- SERGEF (secretion regulating guanine nucleotide exchange factor)
- SEZ6L (seizure related 6 homolog like)
- SIAH1 (siah E3 ubiquitin protein ligase 1)
- SLCO1B1 (solute carrier organic anion transporter family member 1B1)
- SMAD4 (SMAD family member 4)
- SMPD1 (sphingomyelin phosphodiesterase 1)
- STK3 (serine/threonine kinase 3)
- STS (steroid sulfatase)
- SULT2B1 (sulfotransferase family 2B member 1)
- SUN1 (Sad1 and UNC84 domain containing 1)
- TBL1Y (transducin beta like 1 Y-linked)
- THRB (thyroid hormone receptor beta)
- TLE4 (TLE family member 4, transcriptional corepressor)
- TMEM120B (transmembrane protein 120B)
- TMEM53 (transmembrane protein 53)
- TMEM8B (transmembrane protein 8B)
- TSSK2 (testis specific serine kinase 2)
- TUBA4B (tubulin alpha 4b)
- TUBB2B (tubulin beta 2B class IIb)
- UBOX5 (U-box domain containing 5)
- VAX2 (ventral anterior homeobox 2)
- XYLB (xylulokinase)
- ZNF358 (zinc finger protein 358)

Decreased expression (99):
- ACADSB (acyl-CoA dehydrogenase short/branched chain)
- ACKR3 (atypical chemokine receptor 3)
- ARHGEF28 (Rho guanine nucleotide exchange factor 28)
- ARSJ (arylsulfatase family member J)
- B4GALNT1 (beta-1,4-N-acetyl-galactosaminyltransferase 1)
- BBS10 (Bardet-Biedl syndrome 10)
- BCKDHA (branched chain keto acid dehydrogenase E1 subunit alpha)
- BDNF (brain derived neurotrophic factor)
- BIRC3 (baculoviral IAP repeat containing 3)
- CAND2 (cullin associated and neddylation dissociated 2 (putative))
- CARHSP1 (calcium regulated heat stable protein 1)
- CCDC106 (coiled-coil domain containing 106)
- CCN2 (cellular communication network factor 2)
- CDK9 (cyclin dependent kinase 9)
- CHAF1B (chromatin assembly factor 1 subunit B)
- CHEK2 (checkpoint kinase 2)
- CHMP7 (charged multivesicular body protein 7)
- CIRSR (corepressor of RBPJ and splicing regulator)
- CLPB (ClpB family mitochondrial disaggregase)
- CLSPN (claspin)
- CMKLR2 (chemerin chemokine-like receptor 2)
- COMMD10 (COMM domain containing 10)
- CSGALNACT1 (chondroitin sulfate N-acetylgalactosaminyltransferase 1)
- CXCL1 (C-X-C motif chemokine ligand 1)
- CYP20A1 (cytochrome P450 family 20 subfamily A member 1)
- DDX31 (DEAD-box helicase 31)
- DDX6 (DEAD-box helicase 6)
- DENND2B (DENN domain containing 2B)
- DGKD (diacylglycerol kinase delta)
- ECM1 (extracellular matrix protein 1)
- EGLN2 (egl-9 family hypoxia inducible factor 2)
- EHHADH (enoyl-CoA hydratase and 3-hydroxyacyl CoA dehydrogenase)
- ERMAP (erythroblast membrane associated protein (Scianna blood group))
- EVPL (envoplakin)
- FAAP100 (FA core complex associated protein 100)
- FOXA1 (forkhead box A1)
- GNB1L (G protein subunit beta 1 like)
- IRF2 (interferon regulatory factor 2)
- ITPRID2 (ITPR interacting domain containing 2)
- JAM3 (junctional adhesion molecule 3)
- JCAD (junctional cadherin 5 associated)
- JUP (junction plakoglobin)
- KCNN4 (potassium calcium-activated channel subfamily N member 4)
- KIAA0894
- KIRREL1 (kirre like nephrin family adhesion molecule 1)
- KLHL26 (kelch like family member 26)
- KLK6 (kallikrein related peptidase 6)
- LOC730101 (uncharacterized LOC730101)
- LY6G5C (lymphocyte antigen 6 family member G5C)
- MAP3K14 (mitogen-activated protein kinase kinase kinase 14)
- MGC12488
- MOSPD3 (motile sperm domain containing 3)
- MPP2 (MAGUK p55 scaffold protein 2)
- MVP (major vault protein)
- NHLRC2 (NHL repeat containing 2)
- NINL (ninein like)
- NPFFR1 (neuropeptide FF receptor 1)
- NR3C2 (nuclear receptor subfamily 3 group C member 2)
- PDZD2 (PDZ domain containing 2)
- PECR (peroxisomal trans-2-enoyl-CoA reductase)
- PHACTR4 (phosphatase and actin regulator 4)
- PIGL (phosphatidylinositol glycan anchor biosynthesis class L)
- PLAC8 (placenta associated 8)
- PLEKHO2 (pleckstrin homology domain containing O2)
- PLK2 (polo like kinase 2)
- PPM1G (protein phosphatase, Mg2+/Mn2+ dependent 1G)
- PPP6R3 (protein phosphatase 6 regulatory subunit 3)
- PRKAA2 (protein kinase AMP-activated catalytic subunit alpha 2)
- RAI2 (retinoic acid induced 2)
- RCOR3 (REST corepressor 3)
- RNH1 (ribonuclease/angiogenin inhibitor 1)
- RPL23AP32 (ribosomal protein L23a pseudogene 32)
- SERPINH1 (serpin family H member 1)
- SGTA (small glutamine rich tetratricopeptide repeat co-chaperone alpha)
- SH3BGR (SH3 domain binding glutamate rich protein)
- SHARPIN (SHANK associated RH domain interactor)
- SHPK (sedoheptulokinase)
- SNX16 (sorting nexin 16)
- SPATA2L (spermatogenesis associated 2 like)
- SPATA7 (spermatogenesis associated 7)
- SPRY1 (sprouty RTK signaling antagonist 1)
- STARD13 (StAR related lipid transfer domain containing 13)
- SUZ12P1 (SUZ12 pseudogene 1)
- TAGLN3 (transgelin 3)
- TGIF1 (TGFB induced factor homeobox 1)
- THOC6 (THO complex subunit 6)
- TMEM156 (transmembrane protein 156)
- TOR4A (torsin family 4 member A)
- TRAF6 (TNF receptor associated factor 6)
- TRDMT1 (tRNA aspartic acid methyltransferase 1)
- TRIM45 (tripartite motif containing 45)
- TUT1 (terminal uridylyl transferase 1, U6 snRNA-specific)
- ZBTB25 (zinc finger and BTB domain containing 25)
- ZFAND3 (zinc finger AN1-type containing 3)
- ZMYM1 (zinc finger MYM-type containing 1)
- ZNF254 (zinc finger protein 254)
- ZNF408 (zinc finger protein 408)
- ZNF83 (zinc finger protein 83)
- ZSCAN26 (zinc finger and SCAN domain containing 26)

Gene list: glibenclamide-5849
